Gene list: Fingolimod (hydrochloride)_NCI-H2347
Species: Homo sapiens
Database: Harmonizome dataset Tahoe Therapeutics Tahoe 100M Perturbation Atlas
Description: Fingolimod (hydrochloride) perturbation in NCI-H2347 cell line (Tahoe Therapeutics)
Set type: drug perturbation
Association: gene-drug perturbation associations by differential expression of gene following drug perturbation
Measurement: gene expression by RNA-seq

Increased expression (100):
FN1, HSP90B1, HSPA5, ERO1A, NPM1, POTEF, TSC22D2, HSP90AB1, NAMPT, ASPH, NDRG1, FNDC3B, FAM13A, LAMC2, CTNNB1, HMGB2, FXR1, ELL2, UBA6, ADAM9, PABPC1, MYH9, RNF145, MAP4K5, EIF4G2,
ZNF292, CANX, MSN, DYRK1A, HNRNPA2B1, TFG, YWHAZ, HSPA8, DSPP, MARCHF6, TRIO, ITGB1, HNRNPU, PAPOLA, EEF1A1, RAD21, KMT2E, RBPJ, GRB10, PCBP2, TOP2A, HIF1A, DHX9, MATR3, SPAG9,
CCNL1, TPM3, RYBP, GARS1, ARRDC3, RBM39, USP3, SPTBN1, HNRNPA1, CDC73, DHX15, LDHA, RLF, BHLHE40, RPS2, TBL1XR1, HNRNPDL, NCKAP1, PPP2R2A, PGK1, EEF2, NUCKS1, CLIP4, APLP2, CLINT1,
UBR5, SSBP2, EIF4G1, ANXA5, NUP58, PTK2, CTNNA1, DSG2, KDM3A, DCBLD2, CALR, UBC, WAC, MEF2A, YBX3, TOP1, MAL2, RHEB, APP, IQGAP1, NFKBIZ, PDIA6, BNIP3L, ERRFI1, NPEPPS

Decreased expression (100):
- FTL (ferritin light chain)
- TMSB10 (thymosin beta 10)
- PTMA (prothymosin alpha)
- RPL35A (ribosomal protein L35a)
- ACTG1 (actin gamma 1)
- TPT1 (tumor protein, translationally-controlled 1)
- EIF1 (eukaryotic translation initiation factor 1)
- GAPDH (glyceraldehyde-3-phosphate dehydrogenase)
- EXT1 (exostosin glycosyltransferase 1)
- SAMD4A (sterile alpha motif domain containing 4A)
- RPLP1 (ribosomal protein lateral stalk subunit P1)
- HLA-B (major histocompatibility complex, class I, B)
- RPS8 (ribosomal protein S8)
- ZSWIM6 (zinc finger SWIM-type containing 6)
- RPS29 (ribosomal protein S29)
- RPL34 (ribosomal protein L34)
- IFI27 (interferon alpha inducible protein 27)
- IFI6 (interferon alpha inducible protein 6)
- RPL9 (ribosomal protein L9)
- RPL23 (ribosomal protein L23)
- RPS23 (ribosomal protein S23)
- RPLP2 (ribosomal protein lateral stalk subunit P2)
- RPS13 (ribosomal protein S13)
- RPL37A (ribosomal protein L37a)
- IFITM3 (interferon induced transmembrane protein 3)
- ISG15 (ISG15 ubiquitin like modifier)
- RPS19 (ribosomal protein S19)
- HLA-A (major histocompatibility complex, class I, A)
- RPL31 (ribosomal protein L31)
- LPP (LIM domain containing preferred translocation partner in lipoma)
- FBXO32 (F-box protein 32)
- EFNA5 (ephrin A5)
- VCL (vinculin)
- VIM (vimentin)
- MYO1E (myosin IE)
- RPS27A (ribosomal protein S27a)
- SOX4 (SRY-box transcription factor 4)
- CSTB (cystatin B)
- RPS3 (ribosomal protein S3)
- RPS24 (ribosomal protein S24)
- UQCRB (ubiquinol-cytochrome c reductase binding protein)
- RPS25 (ribosomal protein S25)
- RPL37 (ribosomal protein L37)
- LIMCH1 (LIM and calponin homology domains 1)
- RPL36A (ribosomal protein L36a)
- IFI16 (interferon gamma inducible protein 16)
- GOLGB1 (golgin B1)
- ARHGAP5 (Rho GTPase activating protein 5)
- PARP14 (poly(ADP-ribose) polymerase family member 14)
- HLA-E (major histocompatibility complex, class I, E)
- FBXO34 (F-box protein 34)
- EEF1D (eukaryotic translation elongation factor 1 delta)
- MAP3K13 (mitogen-activated protein kinase kinase kinase 13)
- S100A10 (S100 calcium binding protein A10)
- RPS27 (ribosomal protein S27)
- RPS10 (ribosomal protein S10)
- RPL28 (ribosomal protein L28)
- FNIP1 (folliculin interacting protein 1)
- SCFD1 (sec1 family domain containing 1)
- RPL38 (ribosomal protein L38)
- RPS12 (ribosomal protein S12)
- ATXN1 (ataxin 1)
- RPS17 (ribosomal protein S17)
- RBM47 (RNA binding motif protein 47)
- SMURF1 (SMAD specific E3 ubiquitin protein ligase 1)
- IFITM1 (interferon induced transmembrane protein 1)
- TIMP2 (TIMP metallopeptidase inhibitor 2)
- CALM1 (calmodulin 1)
- TBCA (tubulin folding cofactor A)
- NIPBL (NIPBL cohesin loading factor)
- WSB1 (WD repeat and SOCS box containing 1)
- SACK1A (scaffolding CK1 anchoring protein A)
- RPS16 (ribosomal protein S16)
- MYL12A (myosin light chain 12A)
- S100A9 (S100 calcium binding protein A9)
- BLZF1 (basic leucine zipper nuclear factor 1)
- ARHGEF3 (Rho guanine nucleotide exchange factor 3)
- ZBTB20 (zinc finger and BTB domain containing 20)
- INTS6 (integrator complex subunit 6)
- CAVIN1 (caveolae associated protein 1)
- RPS14 (ribosomal protein S14)
- RPL30 (ribosomal protein L30)
- MX2 (MX dynamin like GTPase 2)
- ENO2 (enolase 2)
- RNF213 (ring finger protein 213)
- ANKRD12 (ankyrin repeat domain 12)
- RPS21 (ribosomal protein S21)
- CDK13 (cyclin dependent kinase 13)
- IFIH1 (interferon induced with helicase C domain 1)
- RPL19 (ribosomal protein L19)
- RPL36AL (ribosomal protein L36a like)
- RPL36 (ribosomal protein L36)
- CUX1 (cut like homeobox 1)
- TTC3 (tetratricopeptide repeat domain 3)
- CEP350 (centrosomal protein 350)
- NUFIP2 (nuclear FMR1 interacting protein 2)
- SEC22A (SEC22 homolog A, vesicle trafficking protein)
- RABGEF1 (RAB guanine nucleotide exchange factor 1)
- BMPR2 (bone morphogenetic protein receptor type 2)
- RAB7A (RAB7A, member RAS oncogene family)
